Organism: Rattus norvegicus
Source: Enrichr library DrugMatrix
Set type: genes differentially expressed in rat or human cells and tissues after a compound
Resource: https://ntp.niehs.nih.gov/drugmatrix/

Up-regulated or higher (295):
Cd53, Dnpep, Mau2, Itm2c, Glmp, Stat2, Psme2, Rnaset2, Sycn, Ppp2cb, Tor3a, Il2rg, Atp5f1c, Ltbp4, Apoe, Cpne3, Htra1, RT1-DMb, Plbd2, Gdi2, Rpl10, Ccnt2, Ppp1ca, Rps15, Rab29,
Calm2, Clic5, Rps6, Mrpl17, Oasl, Scn7a, Ercc3, Popdc2, RGD1309362, Tgfbr1, Abi3bp, Hip1, Gngt2, Fmnl1, Lrg1, Emc10, Fgl2, Use1, Lck, Zcchc7, Rtl8a, Psma6, Smad5, Cdc42, Galnt2,
Notch1, Lsp1, Dnase1l3, Kank1, Sub1, Irf1, Acyp1, Fth1, Hmox1, Plpp3, Gstp1, Phlda3, Lgals3, Gstt3, Bri3, Cd36, Fbxl5, Serpinb9, Psmb3, Mfge8, Amy2-ps2, Fcna, Psme1, Gpsm3, Usp18,
Rpp14, Creg1, Ybx1, Dpp7, Acta2, Adamtsl4, Cd63, Laptm5, C1qb, Pik3cd, Tns1, Gpr21, Atp5mc2, Vegfa, Rhog, Selenop, Clic2, Coro1b, Pla2g1b, LOC120101643, Npy, Rad23b, Slc40a1, RT1-Da, Vsir,
Selenow, Zfp410, Rpl10a, Pts, Trim28, Marcks, Oas1k, C1s, Rarres2, Tmed10, Ninj1, Nrep, Pttg1ip, Dazap1, Mycbp2, Helz2, Stat3, Prg2, Clps, Mgp, Limd2, Chd4, Ctrl, Sptbn1, Abcc1,
Pdia3, Hck, Lamp1, Mesd, Inhbe, Slpi, Ostf1, Psmb9, Cdh1, Gpnmb, Adprs, Kmt5c, Tpm2, Cav1, Lrp1, C1qc, Zfp36l1, Rab8b, Cd44, Txnip, Tmem176a, Psmc4, Cavin1, Rps20, Cotl1,
Nr1h3, Ets1, Ly86, Smpd1, Plaat3, Ppp1r18, Cyb561a3, Thada, Dock8, Ptcd3, Anapc5, Ppp1r12c, Npc2, Clec4a3, Sert1, Gp2, Cdipt, Nop53, RT1-DMa, Cfl1, Il33, Tagln, Ctss, Sparc, Cxcl12,
Trrap, Fcgr3a, Myh9, LOC366772, Slc48a1, Ccnd2, Cox7a2l, Gbp2, Cp, Csrp1, Nedd4, Myo9b, Tln1, Psmc2, Eva1b, Arpc1b, ELA2, Itgb2, Fcgrt, Vamp5, Cops9, Srm, Cuta, Pnrc2, Gsta3,
Plac8, Pycard, Fbln5, Cnpy3, Jak3, Asah1, Ctsf, Vps29, Samd9, Gabarap, Sp110, Tpp1, Arhgdib, Akr1b1, Serf2, Srsf5, Taldo1, Col4a1, Rps19, Cpa1, Acp5, Cpb1, Hnrnpa1, Ifit3, C1h19orf12,
Etnk1, Fuca1, Clu, Gask1b, Zeb1, Pcolce, Dstn, Rraga, Fabp4, Lcp1, LOC100910973, Rac1, Vcam1, Rassf5, Snw1, Flna, Uap1l1, Tpm4, Shisa5, Cela1, Ak3, Pgls, Eef2, Rpl12, Mxd4,
Akr1a1, Cd37, Serping1, Grn, Hspa5, Tsc22d1, Rps11, Ndfip1, Eif5, Brd2, Tyrobp, Gga3, Ddx6, Cxcl10, Sh3bgrl3, Perp, Adgre5, Pnp, Spic, Capg, Id3, Trex1, Jchain, Ppp2r1b, RGD1561181,
Eef1g, Slco2b1, Irf7, Isyna1, Tmbim6, Aif1, Anxa1, Ccl5, Wipf1, Prdx1, Smim7, P4hb, Rack1, Septin4, Tagln2, Ctsz, Psmb10, Fermt3, C1qa, Npm1

Down-regulated or lower (305):
Abcb10, Abcb6, Abhd8, Abi1, Adora3, Akt2, Alad, Alas2, Alox15, Amfr, Ankrd10, Ankrd13c, Anp32e, Ap2m1, Arf5, Arhgap11a, Arhgef18, Asic3, Asns, Asxl1, Atad2, Atosb, Atp5f1a, Baat, Banf1,
Bcas2, Bnip3l, Bpgm, Brd7, Btf3, Btg2, Bzw2, C1h9orf40, C1qbp, Ca2, Capn15, Carhsp1, Casp2, Cbx5, Ccna2, Cd74, Cdc45, Cdc50a, Cdca4, Cdca8, Cdk1, Cdkn2c, Cdr2, Cdv3l1, Ceacam9,
Cenpt, Cggbp1, Chst10, Ciao2b, Cic, Ckap5, Cks2, Clk3, Clta, Cltc, Cndp1, Cnppd1, Cpeb4, Cs, Ctbp1, Cyb5a, Dapk1, Dek, Dhrs11, Dhx38, Dlgap5, Dnajc9, Dohh, Dusp7, Dut,
Dync1i2, Eef1e1, Eif2s1, Eif3h, Emb, Espl1, Fam117a, Fam120a, Fam174a, Fancd2, Fbxo7, Fech, Fen1, Fn3k, Fundc1, Furin, Gadd45a, Gata1, Gclc, Gclm, Ghdc, Gins1, Glod5, Gpcpd1, Gsta2,
Guk1, Gypc, H2ax, H2az2, Haus4, Hbs1l, Hdac1, Hemgn, HIAT1, Hipk1, Hk1, Hmbs, Hmga2, Hmgb2, Hmgn1, Hnrnpk, Hnrnpm, Hrg, Hypk, Ibsp, Ikzf5, Incenp, Ip6k1, Isca1, Katnbl1,
Kcna2, Kcnn4, Kel, Kgd4, Khk, Kif15, Kifc1, Kmt2c, Kmt5a, Kntc1, Lage3, Larp4b, Ldha, Lig1, LOC120102456, LOC685548, Lsm5, Luc7l2, Lyl1, Lypla2, Lyz2, Marchf6, Mcm5, Memo1, Mgat3,
Mier1, Minpp1, Mki67, Mknk1, Mkrn1, Mmp14, Mob2, Mpp1, Mpst, Mrps5, Msl1, Mta2, Mybl2, Ncapd2, Ndufa5, Nedd4l, Nfe2, Cbfb, Nipsnap3a, Notch2, Nup210, Nup93, Nxt1, Orc6, Pabir1,
Pacc1, Papss1, Park7, Pcbp1, Pck2, Pecr, Pgap6, Pklr, Pld2, Pop7, Ppp1cb, Ppp1r9b, Prc1, Prdx2, Prmt2ip, Prph, Prps1, Prpsap2, Prr13, Psmb4, Psmd2, Ptpa, Ptpn6, Ptpn7, Racgap1,
Rai14, Ran, Rapsn, Rbbp6, Rbbp7, Rbm10, Rbm3, Rec114, Reck, Rexo2, Rfx1, RGD1563521, RGD1564906, Rita1, Rmnd5a, Rnase4, Rnf10, Rnpc3, Rnps1, Rpia, Rpl13a, Rpl32, Rpl35a, Rpl6, Rps17,
Rps3a, Rps5, Rps7-ps20, Rps8, Rrm1, Rrp7a, Rsad2, S100a9, Sars1, Scn4a, Sdcbp, Selenof, Serpini2, Sf3b2, Sfpq, Shmt2, Slc16a1, Slc30a9, Slc7a12, Smap2, Smox, Snrnp27, Snrpb, Snrpel1, Snx3,
Sod1, Spc24, Spon2, Srd5a3, Stk38, Stmn1, Stmp1, Stradb, Tacc3, Tacr1, Tardbp, Tbca, Tcf19, Tcp1, Tcp11l2, Tfrc, Tjap1, Tlnrd1, Tmcc2, Tmem14c, Tmem256, Tmpo, Tpt1, Trak2, Trnt1,
Tubb4b, Tubb5, Txn1, Uba2, Ube2b, Ube2j2, Ube2r2, Ubl3, Ucp2, Uhrf2, Uqcrh, Urah, Urod, Usp33, Usp5, Usp7, Vamp4, Vdac2, Vdac3, Vdr, Vps51, Wapl, Wbp2, Xpo7, Ybx3,
Ypel4, Zc3h15-ps3, Zfand6, Zfp330, Zfp36l2

Gene list: Ifosfamide-143 mg/kg in Saline-Rat-Spleen-1d
